Organism: Homo sapiens
Source: CM4AI KOLF21J CRISPRi Gene Perturbation Atlas, Harmonizome

Up-regulated genes (220):
ABCC12, ABCD2, ACE2, ADAMTS5, ADAT3, ADCK5, AGFG1, AGPAT3, ANKRD55, ANKRD62, ANO2, ANXA13, AP4M1, ARHGAP30, ARHGEF15, ARRDC2, ASB5, ATOH7, BANF2, BIN2, BRINP1, BSX, C11orf97, C18orf54, C1orf232,
C22orf31, C2orf66, CALHM1, CALML6, CD160, CDH10, CDV3, CEACAM16, CEP295, CEP295NL, CFAP206, CFAP47, CFAP61, CHP1, CIMIP2B, CLCN5, CLDN16, CNGB1, CNTF, COMMD1, CORO2A, CREB3L3, CRHBP, CRTAM, DDX27,
DDX43, DRC7, DVL1, EDN2, EIF2S3B, EMX2, ENAH, ENTREP2, EOMES, F11, FADS6, FAM220A, FIMP1, FNDC7, GABRA4, GAL3ST2, GALNT8, GGN, GGT6, GIGYF1, GIPC3, GJA4, GLRX2, GNAT3, GSTM5,
GZMB, GZMM, H2BC3, H3-5, H3C14, HAGH, HAO2, HBG2, HK3, HNF1A, HTATIP2, HTR4, IFIT1B, IGIP, IL1R2, IL37, IQCF1, KCNK3, KCNV2, KHDRBS3, KLF5, KRT72, KRT77, LAMP3, LBX2,
LCK, LEKR1, LIAT1, LILRA6, LMX1B, LOC124906892, LPA, LRIT3, LRRC32, LRRC43, LRRN4, LYVE1, LYZ, MAGEA9B, MAP1S, MBOAT4, MEIKIN, MMRN1, MRAP, MRPL21, MS4A6E, MYH8, MYLK2, NAA11, NAPSA,
NEXMIF, NPBWR1, NUDT21, NWD2, OR10A6, OR2AG2, OR4D9, OR52N4, OR5B2, OTP, PADI1, PARP3, PAX2, PCDH19, PCDHB1, PCDHGA2, PCDHGB4, PDC, PDK4, PHOSPHO1, PLCZ1, PLET1, PMCH, PODN, PRPH,
PYGO2, RBM39, RFLNB, RNF128, RNF144A, RNF183, RSPO3, SCML4, SCN3A, SCNN1B, SENP3, SERPINA10, SERPINH1, SERTAD3, SIGLEC1, SLC12A3, SLC22A7, SLC30A4, SLC35F6, SLC4A1, SNRK, SORCS1, SOSTDC1, SOWAHA, SOX10,
SPICE1, STING1, SYTL4, TACSTD2, TBX1, TBX20, TCF20, TFAP4, TFEC, TIMM44, TMED1, TMEM202, TMEM71, TMEM9B, TMPRSS11A, TMPRSS15, TPSB2, TRADD, TRAPPC1, TREH, TRIM73, TRPC5OS, TSPAN32, TTC36, TWIST1,
TXLNB, TYW3, UCK2, UCP1, UNC45B, USP17L7, USP26, VWA3B, VXN, WFDC1, WT1, YTHDF2, ZC2HC1B, ZC3H15, ZFP91, ZNF286A, ZNF345, ZNF362, ZNF648, ZNF792

Silenced gene: HECTD1
